Set: BRD-K62221994_T 98475_VCAP_24.0_h_10.0_um
Species: Homo sapiens
Database: Harmonizome dataset LINCS L1000 CMAP Signatures of Differentially Expressed Genes for Small Molecules
Set type: small molecule perturbation
Association: gene-small molecule associations by differential expression of gene following small molecule perturbation
Measurement: gene expression by L1000 assay

Increased expression (52):
- TXNRD1 (thioredoxin reductase 1)
- IDH1 (isocitrate dehydrogenase (NADP(+)) 1)
- LSS (lanosterol synthase)
- CYBB (cytochrome b-245 beta chain)
- FADS2 (fatty acid desaturase 2)
- DHCR7 (7-dehydrocholesterol reductase)
- CDKN1A (cyclin dependent kinase inhibitor 1A)
- SQLE (squalene epoxidase)
- INSIG1 (insulin induced gene 1)
- TARS1 (threonyl-tRNA synthetase 1)
- FADS1 (fatty acid desaturase 1)
- LDLR (low density lipoprotein receptor)
- CEBPB (CCAAT enhancer binding protein beta)
- SLC7A11 (solute carrier family 7 member 11)
- MTHFD2 (methylenetetrahydrofolate dehydrogenase (NADP+ dependent) 2, methenyltetrahydrofolate cyclohydrolase)
- HMGCR (3-hydroxy-3-methylglutaryl-CoA reductase)
- CYP51A1 (cytochrome P450 family 51 subfamily A member 1)
- NSDHL (NAD(P) dependent 3-beta-hydroxysteroid dehydrogenase NSDHL)
- EIF4EBP1 (eukaryotic translation initiation factor 4E binding protein 1)
- IGHM (immunoglobulin heavy constant mu)
- KRT14 (keratin 14)
- FDFT1 (farnesyl-diphosphate farnesyltransferase 1)
- 1060P11.3
- FDPS (farnesyl diphosphate synthase)
- ELOVL5 (ELOVL fatty acid elongase 5)
- SCG5 (secretogranin V)
- YARS1 (tyrosyl-tRNA synthetase 1)
- VCAN (versican)
- FGG (fibrinogen gamma chain)
- EBP (EBP cholestenol delta-isomerase)
- AGTR1 (angiotensin II receptor type 1)
- XBP1 (X-box binding protein 1)
- STXBP1 (syntaxin binding protein 1)
- IDI1 (isopentenyl-diphosphate delta isomerase 1)
- HMGCS1 (3-hydroxy-3-methylglutaryl-CoA synthase 1)
- AARS1 (alanyl-tRNA synthetase 1)
- FOXO3 (forkhead box O3)
- DDIT4 (DNA damage inducible transcript 4)
- CLIC4 (CLIC family member 4)
- TM7SF2 (transmembrane 7 superfamily member 2)
- G6PD (glucose-6-phosphate dehydrogenase)
- DNAJB2 (DnaJ heat shock protein family (Hsp40) member B2)
- FOLH1 (folate hydrolase 1)
- SCD (stearoyl-CoA desaturase)
- TBX3 (T-box transcription factor 3)
- FN1 (fibronectin 1)
- PHGDH (phosphoglycerate dehydrogenase)
- DDC (dopa decarboxylase)
- NUPR1 (nuclear protein 1, transcriptional regulator)
- PIK3R1 (phosphoinositide-3-kinase regulatory subunit 1)
- IGFBP3 (insulin like growth factor binding protein 3)
- MSMO1 (methylsterol monooxygenase 1)

Decreased expression (18):
CCNE2 PERP RRM2 KRT13 CYBA LHX2 AEBP1 RFC2 H4C3 PBX3 FGFR2 CDC45 HHEX GINS2 MCM4 PCNA MYBL2 FANCG
